Organism: Homo sapiens
Source: Harmonizome dataset Tahoe Therapeutics Tahoe 100M Perturbation Atlas
Set type: drug perturbation
Association: gene-drug perturbation associations by differential expression of gene following drug perturbation
Measurement: gene expression by RNA-seq

Increased expression (100):
NDRG1 EXT1 LDHA HSP90B1 NKD1 HSP90AB1 SPTBN1 SPAG9 POTEF LRRFIP1 USP34 SEMA3A GLS2 PLOD2 FLNB PIK3C2A TXNRD1 ERO1A GBE1 EIF4G2 COL5A2 PGK1 CANX NAV2 MSI2
ASPH RORA GAPDH SND1 PABPC1 ESYT2 ZNF638 FNIP1 VCL PDE10A PTK2 NAP1L1 SYT1 MAML2 SAMD4A HSPA5 GOLGA4 PTBP3 BIRC3 TENM3 NALF1 TAX1BP1 ERRFI1 SRGAP1 MYCBP2
MYO1E KMT2C HNRNPU RASSF8 NAMPT HSP90AA1 SLC38A2 LOC112694756 UBR5 HSPD1 AKAP13 MEST P4HA1 ERBIN CERS6 YWHAG RABGEF1 NPM1 PLCB1 PKM HNRNPC NPAS2 PDE4D SERPINE1 DLG1
PRRC2C TNFRSF10B STIP1 APLP2 CMIP CD55 GPHN ATXN7 CDH13 TRIO RTN4 ROBO2 ZMYM2 PUM2 RERE PSD3 MBD5 CDC42BPA INTS6 ARIH1 ANXA2 DSCAM NFAT5 ABL2 HMGA1

Decreased expression (100):
ARID2 RPS6 EGFR TMSB10 SLTM FN1 LPP ANKRD12 RPLP1 VIM FNDC3B MCL1 MYO10 THSD4 ANKHD1 AKAP12 ATP11A PTMA HNRNPA2B1 RBPJ PITPNC1 HNRNPD DOCK4 APP OSMR
CD44 SHANK2 SMAD3 SEC31A MAP4K4 PCBP2 ARHGAP5 PRKCA KANSL1 BRAF PPFIBP1 DENND5B FTH1 ITGA6 MT2A IMMP2L ATP9B SRPK2 KDM2A ATP2B1 TBL1XR1 OXR1 JMJD1C DNAJA1 SLC38A1
REV3L ATXN1 ADAMTS6 HMGA2 SCD IGF2BP2 GRB10 KTN1 LRBA CUL4A CNKSR3 FMN1 TAS2R14 NUCKS1 LSAMP COPA ADIPOR2 B2M MARCHF7 RPS12 FMNL2 MAP4 TBC1D5 BBX VGF
CALR MACF1 ENO1 ITGA2 ERC2 TTC3 TENT5A MAGI2 PTPRM CTIF DOCK5 PDLIM5 CARD16 CHORDC1 PLEKHA5 TLK1 SMYD3 MDM2 ACTG1 DENND1A HIBADH RPL26 NBEAL1 ANKRD11 TCF12

Gene list: Methylthiouracil_NCI-H596
Methylthiouracil perturbation in NCI-H596 cell line (Tahoe Therapeutics)
